Organism: Mus musculus
Source: Enrichr library RummaGEO DrugPerturbations 2025
Set type: genes differentially expressed after treatment with a drug or compound
Resource: https://rummageo.com/

Up-regulated or higher (1249):
Marf1, Zswim8, Neo1, Tbc1d8b, Fgf17, Mmp14, Cibar2, Kmt2e, Isg15, Tmem72, Sec14l2, Mgat3, Mtmr11, Nhsl3, Klhl26, Arhgap35, Galc, Zfp655, Nlrc5, Pdzd7, Ap2b1, Tgm2, Acp2, Sema5a, Hid1,
Scai, Chit1, Crebrf, Pak1ip1, Slc40a1, Paqr7, P2rx7, Prkcb, Secisbp2l, Lrp10, Kdm4a, Prss22, Spen, Cpt1a, Myo1e, Tgfb3, Plekhm1, Sp100, Ptprs, Glipr1, Syne2, Rab43, Tmem158, Slc26a2, Uba7,
Stoml1, Myo6, Fgd4, Col18a1, Nf1, Pcyt1b, Ak3, Vps13d, Psrc1, Gab2, Mfsd6, Gprin3, Kitl, Olfm1, Lamp1, Pcmtd2, Ace, Nub1, Plch2, Glmp, Tnr, Atg2a, Ube2h, Cep170b, Pde1b,
Nr2c2, Sgk3, Pnpla2, Klf9, Zfp704, Natd1, Kmt2c, Cacnb3, Lhfpl2, Tmem63b, Rb1cc1, Jmjd1c, Evi2a, Gpr137b, Pdcd4, Fgfr1, Ctsb, Ankfy1, Fbxo32, Trp53inp2, Slc2a9, Avil, Glis3, Brip1, Fkbp14,
Ccser2, Avl9, Slc19a2, Gaa, Usp32, Cpped1, Golga3, Clu, Mov10, Znfx1, Lnpep, Marchf4, Kansl1l, Peak1, Cd44, Ttbk2, Lamb1, Wnt9a, Arhgap27, Snx29, Lrrn4cl, Skil, Gprc5b, Prxl2c, Dtna,
Rbp1, Vps13c, Tm7sf3, Fas, Dennd3, Exoc6b, Rnf103, Gnpda1, Dyrk1b, Gas2l3, Pros1, Foxo3, Tnip1, Sorl1, Frmd8, Trpm4, Sbno2, Sema6a, Agpat4, Efcab6, Trip12, Selenon, Man2b2, Rab31, Timp2,
Nfe2l1, Pcdh1, Shroom2, Klf4, Tgfbi, Slit2, Prnp, Dmpk, Ccdc157, Cdh19, Tsc22d1, Tiam2, Slc49a4, Fhip2a, Pcnx1, Akap13, Xrn1, Igsf3, Ltb4r1, Dnai2, Cmtm3, Arhgap42, Nav2, Syn3, Atf3,
Wdr19, Greb1, Plcg1, Tctn1, Ypel3, Ccng2, Cpeb4, Etv1, Ctsl, Smcr8, Krt15, Cnp, Sox9, Heca, Mlec, Ankrd17, Ctsd, Gm2a, Gpr107, Sik1, Dnmt3a, Tmem59, Plcg2, Slc18a1, Rhoq,
Mindy2, Trim11, Gatad2b, Gtse1, Calcoco1, Trnp1, Hbp1, Pnrc1, Dtx4, Parp10, TP53BP2, Vasn, Cnppd1, Igf2r, Tubb6, Tax1bp1, Mapkapk3, Dtx3l, Tspan7, Dnah10, Pxylp1, Wls, Cd68, Usp54, Tnfrsf9,
Whrn, Ikbke, Mecp2, Ephb4, Tmem53, Ankrd12, Bace2, Slc8b1, Paqr8, Tmem151a, Scmh1, Gfra1, L3mbtl3, Os9, Smad6, Klc3, Atp1a1, Ano6, Herc2, Lztr1, Robo3, Cd81, Abhd4, Gnb5, Numa1,
Usp22, Sec24d, Tet2, Tshz1, Plk2, Slc6a8, Itm2c, Col20a1, Cgref1, Sec31a, Stat5a, A3galt2, Fam114a1, Camk1d, Hs1bp3, Dmrta1, Cish, Hipk1, Col4a5, Sh3pxd2a, Ppm1h, Sgpl1, Mmp28, Sgsm2, Lrig2,
Sidt2, IFI27L2, Arid5b, Gna15, Pld1, Grn, Nbr1, Mxd1, Syt4, Scara5, Kif9, Mbtd1, Pcdh7, Ccdc186, Kcne5, Mylip, Cx3cl1, Itga2, Alcam, Bambi, Hmcn2, Tmem140, Maged2, Zfyve27, Ctns,
Trafd1, Atp6v0a4, Sash1, Kat6b, Btc, Lbp, Exoc4, Nrip1, Tob1, Aox1, Klf3, Ift46, Msn, Nacc2, Fbxw9, Sqstm1, Scrn1, Slc1a2, Tpp1, Tlr6, Myh1, Zfyve1, Timp3, Peli3, Notch1,
Aff1, Sesn3, Oas3, Srgap1, Trrap, Pierce1, Lif, Slc17a5, Jup, Syne1, Myo18a, Add2, Ifih1, Stat2, Ctnna1, Dnm3, Kansl1, Cemip2, B4galt1, Foxo4, C2cd3, Dstyk, Agbl5, Ube2l6, Armcx1,
Ube4a, Col4a6, Tap2, Col7a1, Crebbp, Ckb, Jag1, Gpsm2, Ndrg1, Evpl, Kdm6b, Rnasel, Acsl4, Mef2c, Fosb, Esyt3, Rufy2, Kazald1, Krt13, Dusp1, Uap1l1, Spty2d1, Cpe, Vtcn1, Serpine2,
Tnks2, Arhgef3, Inhbb, S1pr2, Prr13, Orai2, Bsdc1, Sptan1, B3gnt3, Ncoa3, Foxn3, Dusp16, Dusp10, Fbxw4, Plat, Slc15a3, Oga, Tcaf1, Abcd1, Mppe1, Chd2, Zmiz1, Clip2, Gsk3b, Ano3,
Pld3, Prag1, Arhgap28, Slc4a11, Dusp4, Itgb4, Rap2b, Masp1, Aspm, Fuca2, Pla2g2e, Tapbp, Vmac, App, Dglucy, Dgka, Mras, Lrrc75b, Arap2, Mxi1, Tnxb, Creb5, Wipi1, Tmem43, Tom1,
Sec14l5, Adgrl2, Dennd4c, Dbn1, Svil, Cd99l2, Fam171a2, Cerk, Ip6k1, Gne, Pitpnc1, Mdm2, Mdm4, Ttyh2, Rbl2, Slc37a3, Jmy, Mtcl2, Slc3a1, Tenm3, Cyp4v3, Rbms3, Celf5, Tmem260, Kdm5b,
Bcl6, Psap, Dio2, Ckap2, Dhx57, Slc38a10, Abtb1, Adss1, Ap5z1, Ube4b, Tbc1d17, Ubn2, Manba, Tcirg1, Sack1h, Arc, Irx2, Dcaf6, Nipbl, Myo5b, Arhgef19, Asap3, Trp73, Ass1, Lipa,
Inka2, Homer3, Parp9, Sh3glb1, Rab27b, Tcp11l2, Dop1b, Zfp462, Nfat5, Cdc42bpg, Mfsd1, Plxdc1, Serinc1, Wdr45, Emilin1, Ctnnb1, Rlbp1, Egr2, Dnai4, Pim1, Ltbp3, Mpzl1, Rab11fip4, Tmprss2, Kidins220,
Fchsd1, WASHC2C, Ypel2, Arl5b, Irf7, Golgb1, Npsr1, Lyst, Tmem19, Gp1ba, Ube2r2, Bmpr2, Zan, Slc66a3, Dip2c, Inpp5d, Ulk1, Cd274, Kctd10, Uggt1, Utrn, Bcl2l11, Trim25, Csad, Mims2,
Gpnmb, Vgll4, Ndrg4, Rnf152, Pcdhgc3, Slc26a1, Xpr1, Khnyn, Rps6ka3, Mpp1, Fnip1, Sh3bp2, Wfdc3, Junb, Dctn1, Trim21, Spmip2, Ypel5, Arhgef12, Dst, Rmnd5a, Stat3, Tent5a, Zkscan1, Aff4,
Lgmn, Calu, Dlgap2, Nek5, Macf1, Ap3s1, Dync1h1, Nherf2, Parp4, Fryl, Trim7, Cnnm2, Sestd1, Mx1, Gcnt1, Dyrk3, Piezo2, Tubb4a, Vegfa, Maged1, Ak1, Chd6, D630045J12Rik, Sdc3, Trib1,
Mospd1, Acss2, Asap1, Nectin4, Tmc6, Sema6c, Atg12, Kdm2a, Kdm3a, KIAA0040, Syt11, Wnt6, Maf, Ctso, Selp, Fnip2, Prrc2c, St6gal1, Dock4, Apbb2, Eeig2, Steap3, Samd14, Ksr1, Bltp1, St3gal3,
Herc6, Arhgap23, Gpr146, Plxna1, Insyn1, Slc29a4, Ctxn1, Lama5, Il17rd, Capzb, Sbk3, Lgals9, Gpa33, Usp35, Chd4, Plscr4, Mob3b, Idua, Myh9, Ampd3, Adam10, Itga8, Dzip1, Fam234a, Gla,
Zfp319, Cpd, Fam180a, Vdr, Atxn1, Tulp4, Ptgs1, Rfx5, Fam13a, Ptk7, Spp1, Arhgap18, Muc15, Plekha7, Eeig1, Srgap2, Grm4, Tlr4, Pxdn, Rnf128, Slc35e3, Ggcx, Zbtb20, Usp18, Plcd3,
Nfatc1, Galr2, Lamc1, Hspg2, Creb3l2, Smad3, Pard3b, Cd109, Pdgfrb, Rnase4, Samd12, Slc12a6, F13a1, Cdkn1a, Lpin2, Col9a3, Lamp2, Lrpap1, Kdsr, Zfand2a, Rhbdf2, Thsd7a, Copb2, Arfgap3, Ptprm,
Pgpep1, Mapkbp1, Pmaip1, Crebl2, Snx33, Dcaf8, Abca1, Itfg1, Zc3hav1, Ttc3, Trim56, Ralgds, Slc38a8, Nck2, Cp, Lrp1, Thra, Ctsa, Kalrn, Hook3, Atosa, Chst11, Ppp1r1c, Ei24, Trp53inp1,
Zfp36, Scamp1, Ophn1, Asah2, Akap9, Glp1r, Nav1, Mroh1, Zfp219, Arnt2, Ece1, Fbxo11, Ank, Gabarapl1, Nbea, Frrs1, Lpp, Pla2g7, Cyp2u1, Ier5, Slc2a13, Esyt1, Lztfl1, Slc6a6, Kif13b,
Prickle2, Espn, Erbb3, Trib2, Kdm5a, Cux1, Stk11ip, Ptpn7, Tuba1a, Efhd1, Golph3l, Fzd7, Parp12, Kmt5b, Rnf213, Apaf1, Rtp4, Capn5, Nceh1, Itpr2, Twsg1, Hes6, Cmpk2, Btg2, Irgq,
Rell1, Gper1, Castor2, Rsad2, Batf2, Maml3, Eif2ak3, Ano1, Agap1, Parp14, Fam110c, Gns, Fzd3, Stk36, Txnip, Fos, Gdpd5, Dnaaf9, Entpd7, Mfge8, Pcdhga4, Nrk, Resf1, Mfsd11, Rab5b,
Sox5, Ccpg1, Ppp1r9b, Tcn2, Pcyox1, Add1, Bbc3, Abca7, Mxd4, Sesn2, Fxyd1, Adar, Ift122, Nlgn2, S100b, Plag1, Acap2, Mab21l3, Slc4a2, Gdpd2, Zcchc14, Slc29a3, Tubb4b, B4galt5, Cemip,
Inava, Serinc3, Tep1, Azin2, Agrn, Ddr1, Apbb1, Atg9b, Ap3m2, Atp2b1, C1qtnf1, N4bp1, Nckap5l, Rai2, Nrep, Acad10, Siae, Atosb, Atp6ap2, Ski, Sec23a, Ercc5, Psmb8, Tor3a, Klc4,
Pnpla7, Xdh, Sord, Adgra1, Reep3, Pik3r3, Cdk19, Cul7, Atf7ip, Ptpn14, Padi2, Tfap2a, Tlr3, Fam168a, Zmat3, Zfand5, Bmp2, Ids, Mast4, Glg1, Rsf1, Reps2, Ston2, Rnf122, Mgat5, Afap1,
Fut8, Bnip3l, Prrg4, Pcdh17, Pitpnm1, Ttc28, Ngfr, Slc9d1, Eef2k, Nbl1, Efna4, Ifi35, Stard9, Cln8, Slc16a10, Vipas39, Akt3, Cd1d1, Zfp385a, Scml4, Acvr1, Gse1, Col6a2, Tnfrsf1b, Tctn2,
Pon3, Zfp516, Fbxl20, Rassf8, Carhsp1, Nptx1, Xaf1, Tmem127, Rin2, Mettl27, Sptbn1, Bckdha, Tmem178b, Ssc5d, Qsox1, Map4k4, Pik3ip1, Slc6a4, Fgd3, Anxa7, Baz2b, Zfp36l1, Ddx6, Bmf, Dock10,
Cep97, Mtss1, Sulf2, Snn, Cep120, Aff2, Tnrc18, Ptk2b, Chdh, Mgst1, Rbfox2, Abhd2, Gadd45a, Hsd17b11, Fndc3b, Ttyh3, Arhgap44, Frat2, Pbxip1, Scarb2, Galnt15, Naa80, Slc27a1, Rfx7, Ap3b1,
Thsd4, Cd80, Pmepa1, Pttg1ip, Itga5, Tdrd7, Rasa2, Bst2, Ptp4a3, Arid4b, Ssh1, Ndfip1, Plekhn1, Zfc3h1, Cbln2, Spag9, Ifngr2, Man2b1, Sox4, Klrg2, Zbtb38, Parp11, Wdr35, Cltc, Nt5e,
Nr2c1, Rnf217, Atp6v0d1, Bcas3, Sorcs2, Mmp11, Rgs2, Plekhm3, Sun2, Mturn, Fbxo31, Mvp, Hk1, Slc43a2, Prune1, Iqsec2, Igsf11, Rabgap1l, Prune2, Padi1, Fam117b, Cxcr4, Zfp608, Dpyd, Tnrc6b,
Antxr1, Sft2d2, Ccni, Rnf169, Arrdc3, Setd2, Vegfc, Phospho1, Smtnl1, Fam20c, Col6a1, Fat1, Gab1, Itprid1, Shisa4, Kat6a, Snx30, Egr1, Bhlhe40, Traf4, Npc1, Bmp1, Myo10, Nucb1, Matn2,
Cblb, Abca2, Ptgfrn, Lrba, P2rx6, Vsir, Mttp, Tnfrsf11b, Flt1, Fam171b, Tut7, Lix1l, Fndc10, Ephb3, Flrt3, Mnt, Notch2, Arid1b, Ccn5, Tanc1, Rapgef3, Tmem179, Ttc17, Aebp1, Map1lc3b,
Perp, Frat1, Hdac9, Ptpn13, Tspyl1, Mboat2, Fcho2, Pcmtd1, Thbs3, Plxnb3, Mxra8, Txndc16, Stom, Tmem106b, Hyal1, Tcim, Ang, Polk, Tmsb4x, Dedd2, P2rx4, Ctnnd1, Il7, Slc22a23, Ahnak2,
Nhsl1, Atp13a2, Dnal1, Sntb2, Erbin, Jund, Mex3a, Lpin1, Noct, Smim14, Acox3, Spsb1, Cttnbp2nl, Tap1, Mid2, Rigi, Ephx1, Bach2, Adarb1, Tanc2, Gfpt1, Frmd4a, Tgfb1, Qpct, Dmtf1,
Samd9l, Atp7b, Adamts4, Ubr4, Tbc1d8, Helz, Helz2, Ecm1, Rgs12, Gas7, Jarid2, Susd6, Ncor2, Atp13a4, Stab1, Xpc, Med12, Nipal3, Cnksr3, Aplp2, Ypel1, Klk7, Sema3b, Copa, Atg13,
Tmem132a, Chd9, Wdfy3, Plekha5, Foxc2, Dennd2c, Pld2, Elf1, Irf2bpl, Edil3, Aldh1l1, Kdm7a, Igf2bp1, Thbs2, Kif26b, Pdgfra, Ccn6, Hexb, Trps1, Syt17, Pik3r1, Megf10, Itgb8, Arsb, Cd276,
Syt1, Scpep1, Eif2ak2, Mkrn1, Scn1b, Sphk1, Lurap1l, Itpr3, Tecpr1, Atp9b, Wdfy1, Tiam1, Dcxr, Plxnb2, Pgap1, Nfkbia, Tle2, Serinc5, Ifnar1, Rb1, Pltp, Sec16a, Dach1, Mrc2, Fgf2,
Gnb4, Slc38a9, Pcdh18, Csnk1g1, Cbl, Fndc3a, Abhd3, Ccn3, Htra3, Irs2, Vcam1, Tyk2, Lgals3bp, Rdh10, Zswim4, Hspa2, Bace1, Dusp18, Rasgef1a, Tor1aip2, Adamts7, Mtus1, Ift172, Mapk8ip1, Kcnh5,
Tnfsf10, Tubb3, Lxn, Gsap, Ezh1, Wdr81, Stat1, Shc1, Inf2, Wwtr1, Il17rb, Hivep2, Ncoa2, Cdc14a, Clstn1, Idh1, Nfe2l2, Fn1, Plxnd1, Pbx1, Cenpf, Noxa1, Ccng1, Ppargc1a, Atp6v0a1,
Zfyve26, Usp19, Irf9, Ep300, Atg14, Irx1, Klf13, Prss37, Sgsh, Nlrp10, Itgb5, Prrc2b, Tut4, Nwd1, Zfhx3, Wdr7, Aak1, Dhx58, Cep350, Eda2r, Pakap, Tcf7l2, Zscan2, Numbl, Phlda3,
Slc38a6, Klhl24, Dennd5a, Chmp1b, Itm2b, P3h1, Heg1, ZNF292, Shroom4, Pde5a, Iqgap1, Man1c1, Cercam, Abca5, Inpp4a, Cilk1, Lrp11, Kmt2a, Camk2b, Septin5, Sh3pxd2b, Thbs1

Down-regulated or lower (1322):
Aars1, Aasdhppt, Aatf, Abce1, Abcf2, Abtb3, Acot7, Acot9, Acp1, Acsl5, Actb, Actg1, Actl6a, Actr1b, Adk, Ado, Adrm1, Adsl, Adss2, Agpat1, Agpat5, Ahctf1, Ahcy, Ahcyl1, Ahsa1,
Aimp2, Ajuba, Ak2, Ak4, Ak5, Akap8, Akr1b1, Akt1, Aldh18a1, Aldh1l2, Aldoa, Alg10, Alg13, Alg6, Alg8, Alyref, Amotl2, Anapc15, Anapc5, Angptl4, Ankrd1, Ankrd27, Ankrd49, Anln, Anp32e,
Anxa3, Ap1s1, Ap2a2, Ap2m1, Apcdd1, Apln, Aqp5, Arf6, Arglu1, Arhgap19, Arhgdia, Arl6ip6, Arpin, Dok1, Asf1b, Bnc1, Asns, Atad2, Atad5, Atf4, Atf5, Atg4d, Atic, Atp10a, Atp23,
Atp5f1a, Atp5f1b, Atp5f1c, Atp5mc1, Atp5mc3, Atp5pb, Rad54l, Aunip, Aurkb, Azin1, Bag2, Banf1, Bard1, Baz1b, Bcat1, Bccip, Bckdk, Bcl2l1, Bcl7c, Bclaf1, Bend3, Birc5, Bop1, Bora, Bpnt1,
Brca1, Brca2, Brip1, Bub1, Bysl, Bzw1, C1qbp, Cactin, Cacybp, Cad, Calm3, Calr, Caprin1, Capza2, Carm1, Carnmt1, Cars1, Casp3, Casp8, Casp8ap2, Cav1, Cav2, Cbx3, Cbx5, Cbx6,
Ccbe1, Ccdc86, Ccdc9b, Ccna2, Ccnd1, Ccnd3, Ccne1, Ccne2, Cct2, Cct3, Cct4, Cct5, Cct6a, Cct7, Cct8, Cd53, Cdc123, Cdc25a, Cdc45, Cdc6, Cdc7, Cdca4, Cdca5, Cdca7, Cdca7l,
Cdk1, Cdk16, Cdk2, Cdk2ap1, Cdk4, Cdk8, Cdkn2d, Cdr2, Cdsn, Cdt1, Cdv3, Cebpg, Celf1, Celf2, Cenpb, Cenph, Cenpi, Cenpn, Cenpu, Cenpw, Cenpx, Cep57, Cep76, Cep83, Cfl1,
Cgas, Chac1, Chaf1a, Chaf1b, Chchd4, Chchd6, Chd1l, Chek1, Chlsn, Chordc1, Chtf18, Ciapin1, Cinp, Cip2a, Cisd1, Cisd2, Cks1b, Cldn12, Clpp, Clspn, Cluh, Cmss1, Cnbp, Cnih1, Cnn2,
Cnot9, Coa3, Coil, Col8a1, Cops3, Cops4, Cops7a, Cops8, Coq2, Cpsf2, Cpsf3, Cpsf4, Cpsf6, Crebzf, Crlf3, Crls1, Cse1l, Csf1, Csk, Csnk2a1, Cstf2, Ctbp1, Ctdspl, Cth, Ctps1,
Ctu2, Cul1, Cxcl12, Cyb5b, Cyc1, Cyp51, Cyrib, Dars1, Dazap1, Dbf4, Dbr1, Dcaf1, Dcaf15, Dcbld2, Dck, Dclre1b, Dcps, Dctd, Dctpp1, Dcun1d2, Dcun1d5, Ddx1, Ddx11, Ddx18, Ddx20,
Ddx21, Ddx27, Ddx39a, Ddx39b, Ddx3x, Ddx56, Dek, Deptor, Dhfr, Dhodh, Dhps, Dhrs13, Dhrs7b, Dhx15, Dhx33, Diaph3, Dimt1, Dis3, Dkc1, Dlk2, Dlst, Dna2, Dnaja2, Dnaja3, Dnajb1,
Dnajc11, Dnajc21, Dnlz, Dnmt1, Donson, Dph6, Drg2, Dscc1, Dtl, Dtwd1, Dtwd2, Dtymk, Dusp5, Dusp9, Dut, Dvl1, E2f1, E2f2, E2f3, E2f4, E2f7, E2f8, Eaf1, Ears2, Ect2,
Eef1d, Eef1e1, Eef1g, Efnb2, Eftud2, Ehd2, Eif1ad, Eif1ax, Eif2b1, Eif2b3, Eif2b5, Eif2s1, Eif2s2, EIF2S3, Eif3b, Eif3d, Eif3i, Eif3l, Eif3m, Eif4a1, Eif4a3, Eif4e, Eif4g1, Eif4g2, Eif4h,
Eif5, Eif5a, Eif6, Elac2, Elovl1, Elp2, Emc6, Emd, Emg1, Eml4, Eno3, Enoph1, Entpd6, Epb41l4a, Epha2, Epop, Eprs1, Ercc6l, Ergic1, Erh, Eri1, Errfi1, Esco2, Etaa1, Etf1,
Etfb, Exo1, Exoc6, Exosc1, Exosc2, Exosc7, Exosc8, Ezr, F2rl1, Fabp5, Fadd, Fads2, Fads3, Fam111a, Fam98a, Fanca, Fancb, Fancd2, Fanci, Farsa, Farsb, Fastkd3, Fbl, Fbxl14, Fbxo48,
Fbxo5, Fdps, Fdxr, Fen1, Fez2, fh, Fhl3, Fignl1, Fkbp11, Fkbp4, Fkrp, Fmr1, Foxk2, Foxn2, Fpgs, Fsaf1, Ftsj3, Fxr2, G3bp1, Gadd45gip1, Galk1, Gapdh, Gar1, Gars1, Gart,
Gatad1, Gatad2a, Gatm, Gcat, Gcsh, Gemin4, Gemin5, Gemin6, Gen1, Get4, Gfm1, Gid4, Gins1, Gins4, Gjb3, Gls, Cycs, Gmnn, Gmps, Gna11, Gnl3, Gnl3l, Golt1b, Got2, Gpaa1,
Gpd2, Gphn, Gpn1, Gpn3, Gpr149, Gps1, Gpt2, Grem1, Grhl3, Grk2, Grk6, Grwd1, Gsk3a, Gspt1, Gstcd, Gtf2a2, Gtf3a, Gtf3c2, Gtpbp1, Gtpbp10, Gtpbp4, Gsr, H1f1, H1f2, H1f4,
H1f5, H2ac19, H2ac20, H2ac4, H2ax, H2az1, H3c1, H3c13, Hars1, Has2, Haspin, Hat1, Haus5, Haus6, Haus7, Hbs1l, Hccs, Hdac10, Hdgf, Heatr1, Heatr3, Hells, Hirip3, Hmbs, Hmga1,
Hmgb1, Hmgn1, Hmgxb4, Hnrnpa0, Hnrnpa2b1, Hnrnpab, Hnrnpc, Hnrnpdl, Hnrnpf, Hnrnpk, Hnrnpl, Hnrnpr, Hprt1, Hrob, Hsp90aa1, Hsp90ab1, Hspa14, Hspa4, Hspa5, Hspa8, Hspa9, Hspbp1, Hspd1, Hsph1, Htra1,
Htra2, Hus1, Iars1, Ide, Idh3a, Idi1, Ifrd1, Ifrd2, Imp3, Il1rap, Il33, Immt, Imp4, Impdh2, Ing5, Ino80e, Rif1, Ints11, Ints5, Ints7, Ipo11, Ipo5, Ipo7, Ipo9, Irf2bp1,
Isg20l2, Isy1, Itga3, Itga7, Itpa, Jagn1, Jdp2, Jpt2, Kars1, Kat2a, Kbtbd8, Kcmf1, Khdrbs1, Khdrbs3, Khsrp, Kif15, Klf16, Klf2, Klhdc8a, Klhl22, Kmt5a, Kntc1, Kpna2, Kpna3, Kpna6,
Kpnb1, Kras, Krt80, Kti12, L2hgdh, L3mbtl2, Larp1, Lbh, Lbhd1, Lbr, Lclat1, Ldha, Ldlr, Lhfpl1, Lig1, Lin54, Lin7c, Lmnb1, Lmnb2, Lonp1, Loxl3, Sap25, Lrig1, Lrp8, Lrrc47,
Lrrc59, Lsm11, Lsm12, Lsm2, Lss, Ltbp1, Ltv1, Ly75, Lyar, Lyrm9, Macir, Mad2l1, Map1s, Map2k3, Gck, Mapk6, Mapkapk2, Mapkapk5, Mars1, Mars2, Mat2a, Maz, Mbd3, Mbnl1, Mbnl3,
Mcm10, Mcm2, Mcm3, Mcm4, Mcm5, Mcm6, Mcm7, Mcmbp, Mcph1, Mcrip2, Mdc1, Me2, Mecr, Med14, Med18, Med22, Med30, Melk, Memo1, Men1, Metap1, Metap2, Metrn, Mettl1, Mettl16,
Mettl22, Mettl3, Mettl4, Mettl9, Mgme1, Mid1ip1, Mier2, Mif, Mindy1, Minpp1, Mis12, Mis18a, Mllt1, Mmadhc, Mmgt1, Mms22l, Mogs, Morc4, Mre11a, Mrm3, Mrpl12, Mrpl15, Mrpl18, Mrpl21, Mrpl28,
Mrpl3, Mrpl50, Mrpl51, Mrpl53, Mrps10, Mrps18b, Mrps27, Mrps30, Mrps7, Mrto4, Msantd3, Msh6, Msmo1, Msto1, Mta1, Mta2, Mtap, Mtbp, Mthfd1, Mthfd1l, Mthfd2, Mtmr2, Mtrex, Mtrr, Mybbp1a,
Mybl2, Mydgf, Myef2, Naa10, Naa25, Naa40, Naa50, Nacc1, Nadk, Naf1, Nans, Nap1l1, Nap1l4, Nars1, Nasp, Nat10, Nbn, Ncapd3, Ncapg, Ncapg2, Ncaph2, Ncbp1, Ncln, Ndc1, Drg1,
Ndufab1, Ndufaf4, Ndufb10, Ndufb8, Ndufs7, Ndufs8, Nedd1, Nefl, Neil3, Nfic, Ngf, Nherf1, Nhp2, Niban2, Nifk, Nip7, Nle1, Nme6, Nmt2, Noc2l, Noc3l, Noc4l, Nol10, Nol11, Nol9,
Nolc1, Nono, Nop10, Nop16, Nop2, Nop56, Nop58, Nop9, Npm1, Npm3, Nr2f6, Nrm, Nsd2, Nsl1, Nsmce4a, Nsun2, Nsun5, Nt5c3b, Nubp1, Nucks1, Nucleolin, Nudc, Nudcd1, Nudt19, Nudt21,
Nudt3, Nudt5, Nuf2, Nup107, Nup133, Nup153, Nup155, Nup160, Nup188, Nup205, Nup210, Nup35, Nup43, Nup50, Nup54, Nup62, Nup85, Nup88, Nup93, Nus1, Oat, Oaz1, Obi1, Odc1, Oip5,
Ola1, Orc1, Orc2, Orc3, Orc6, Otub1, Otud4, Otud6b, Oxnad1, Oxsr1, Pa2g4, Pabpc4, Pafah1b2, Palb2, Pals2, Pank2, Papola, Papss1, Parp1, Parp2, Pask, Paxip1, Pbk, Pcdh19, Pcgf5,
Pck2, Pclaf, Pcna, Pdap1, Pdcd11, Pde12, Pdlim2, Pdxp, Pelp1, Pes1, Pfas, Pfdn6, Pfkl, Pfn1, Pgam1, Pgam5, Pgk1, Pgp, Pgs1, Phb1, Phb2, Phf19, Phgdh, Piga, Pim3,
Pin1, Pkm, Pkmyt1, Pkp4, Pla2g4a, Plaur, Plekha3, Plekhh3, Plk4, Plpp2, Pmf1, Pmpca, Pms1, Pno1, Pola1, Pola2, Pold1, Pold2, Pold3, Pole, Pole2, Pole4, Polh, Polq, Polr1a,
Rpa2, Polr1b, Polr1f, Polr1g, Polr2c, Polr2e, Polr2h, Polr3e, Polr3g, Pomgnt1, Pop1, Pop4, Pop5, Ppa1, Ppan, Ppat, Ppid, Ppif, Ppih, Ppil1, Ppm1g, Ppp1ca, Ppp1r12c, Ppp1r14b, Ppp1r15b, Ppp1r7,
Ppp1r8, Ppp2ca, Ppp4c, Ppp5c, Pprc1, Prdx3, Prelid3b, Prim1, Prim2, Prkar2a, Prkar2b, Prkci, Prmt1, Prmt3, Prmt5, Prmt7, Prpf19, Prpf31, Prpf4, Prps1, Psat1, Psip1, Psma1, Psma5, Psmb3,
Psmc3, Psmc4, Psmd1, Psmd13, Psmd14, Psmd2, Psmd3, Psmd6, Psme3, Psmg2, Psph, Ptbp1, Ptcd3, Ptges3, Ptgs2, Ptp4a2, Ptpa, Ptpn21, Puf60, Pum3, Pus1, Pus7, Pus7l, Pusl1, Pwp1,
Pwp2, Pwwp3a, Pycr1, Pycr2, Qtrt2, Rab1b, Rab26, Rab34, Rab3ip, Rabl6, Racgap1, Rack1, Rad18, Rad23a, Rad23b, Rad51ap1, Rad51b, Rad51c, Rad54b, Ranbp1, Ranbp3, Rangap1, Rap1gds1, Rars1, Rbbp4,
Rbbp7, Rbbp8, Rbl1, Rbm10, Rbm14, Rbm19, Rbm3, Rcc1, Rcc1l, Rcc2, Rcl1, Rdx, Recql4, Rer1, Rfc2, Rfc3, Rfc4, Rfc5, Rfwd3, Rhoa, Rhob, Rhobtb3, Rin1, Riox2, Rmi2,
Rnaseh2b, Rnf126, Rnf168, Rnf187, Rnps1, Rock2, Rpa1, Rpf2, Rpl12, Rpl13, Rpl22l1, Rpl27, Rpl7l1, Rpl8, Rpp14, Rpp25l, Rpp30, Rps13, Rps15a, Rps2, Rps6ka4, Rps6kb1, Rras2, Rrm1, Rrm2,
Rrn3, Rrp12, Rrp1b, Rrp8, Rrp9, Rrs1, Rsl1d1, Rtel1, Rtkn2, Ruvbl1, Ruvbl2, Sae1, Samd1, Sanbr, Sars1, Sars2, Sart3, Scarb1, Scrib, Sdhb, Seh1l, Selenoh, Sema3e, Senp3, Sephs1,
Sephs2, Septin11, Serbp1, Set, Setdb2, Sf3a2, Sf3a3, Sf3b3, Sf3b4, Sfpq, Sfxn1, Sgk1, Shcbp1, Shmt1, Shmt2, Sigirr, Sigmar1, Sipa1, Ska1, Ska2, Skp2, Slbp, Rfc1, Slc19a1, Slc1a5, Slc25a10,
Slc25a13, Slc25a3, Slc25a33, Slc25a4, Slc25a5, Slc29a2, Slc35a4, Slc35g1, Slc52a2, Slc6a15, Slc7a1, Slc7a5, Slf1, SLX1A, Smarca5, Smc2, Smc6, Smchd1, Smco4, Smg5, Smo, Sms, Smu1, Smyd2, Smyd5,
Snrnp40, Snrpa1, Snrpb, Snrpd1, Snu13, Snx25, Snx5, Socs1, Spc24, Spidr, Spire1, Spout1, Spryd7, Sptssa, Srf, Srm, Srpk1, Srrt, Srsf1, Srsf10, Srsf2, Srsf3, Srsf6, Srsf7, Srsf9,
Ssrp1, Stard7, Stc2, Steap1, Steap2, Stip1, Stk39, Stoml2, Strap, Strn4, Stt3a, Styk1, Suclg2, Sumo2, Sumo3, Supt16, Suv39h1, Suv39h2, Suz12, Syde1, Syncrip, Syngr2, Sys1, Szrd1, Taf5l,
Taf6, Tarbp1, Tardbp, Tars1, Tars2, Tatdn2, Tbl3, Tbrg4, Tcea1, Tcerg1, Tcf19, Tcof1, Tcp1, Tdg, Tedc1, Tedc2, Telo2, Tex10, Tex30, Tfam, Tfap4, Tfdp1, Tfrc, Tgfbrap1, Thop1,
Thumpd1, Tial1, Ticrr, Tigit, Timcc, Timeless, Timm50, Timm8a1, Timp1, Tinagl1, Tinf2, Tipin, Tk1, Tkt, Tm4sf1, Tmed1, Tmed2, Tmem109, Tmem183a, Tmem200a, Tmem201, Tmem238, Tmem259, Tmem97, Tmpo,
Tmt1b, Tmx1, Tnc, Tnfrsf12a, Tnk2, Tns3, Toe1, Tomm20, Tomm40, Tomm5, Tomm70a, Tonsl, Top2a, Topbp1, Tpbg, Tpi1, Tpm1, Tpm4, Tra2b, Traf7, Trim27, Trim28, Trim37, Trim47, Trip13,
Trmt2a, Trmt6, Trmt61a, Trnt1, Tsen15, Tsen2, Tsen34, Tsfm, Tsnax, Tspan4, Tsr1, Tsr2, Tssc4, Ttc27, Ttc7, Ttf2, Tti1, Ttll12, Ttll4, Tubg1, Tubgcp3, Txlna, Txnl1, Txnrd1, Txnrd2,
Tyms, U2af1, U2af2, Uaca, Uba2, Ube2d3, Ube2g2, Ube2m, Ube2n, Ube2s, Ube2t, Ube2v2, Ubiad1, Ubl4a, Ublcp1, Ubqln1, Ubqln4, Ubr7, Uchl5, Uck2, Ugdh, Uhrf1, Umps, Ung, Uqcrc1,
Urb1, Usp1, Usp10, Usp14, Usp15, Usp39, Usp46, Utp15, Utp18, Utp4, Utp6, Vamp3, Vapa, Vapb, Vars1, Vasp, Vbp1, Vdac1, Vdac3, Blm, Vrk1, Wars1, Wbp11, Wdhd1, Wdr1,
Wdr12, Wdr18, Wdr3, Wdr36, Wdr4, Wdr43, Wdr46, Wdr5, Wdr55, Wdr74, Wdr75, Wdr76, Wdr77, Wrnip1, Wsb2, Wtap, Xpo1, Xpo4, Xpo5, Xpot, Rad51, Xrcc2, Xrcc6, Xtbd1, Yars1, Yars2,
Ybx3, Yrdc, Ywhae, Zbtb35, Zc3h18, Zdhhc16, Zdhhc3, Zdhhc6, Zfp280c, Zfp367, Zfp36l2, Zfp428, Zmynd19, ZNF213, ZNG1A, Zpr1, Zwilch, Zwint, Zzz3

Gene list: GSE166315 1 V 4 DOCETAXEL MOUSE
Study: GSE166315
